Transcriptomic Rps3-Regulated Hcc Line GSE118140 1
Homo sapiens, Enrichr library RNAseq Automatic GEO Signatures Human

Study: GSE118140
Set type: genes differentially expressed between conditions of a GEO RNA-seq study

Up-regulated or higher (250):
AARS1, ABHD17B, ABHD3, ACKR3, ACOX1, ACSF2, ACTC1, ADGRG1, ADM2, AFAP1, AFF1, ALOX5, ALPP, ANKRD9, AQP3, ARID5B, ASNS, ASS1, ATF3, ATF4, ATP2B4, ATP9A, AVPI1, B4GALT1, BDKRB2,
BLTP3A, BMF, BMP2, BMP5, BTBD3, C1QTNF6, C3, C5AR2, CARS1, CASP9, CBS, CCN5, CD24, CD83, CDC42BPG, CDKN1A, CDKN1C, CDKN2B, CDYL2, CELSR2, CH507-42P11.8, CHAC1, CHP1, CLU, COBL,
COL1A1, COL9A3, CPEB4, CPS1, CRTC3, CTH, CTSF, DAB2, DDIT3, DDIT4, DHRS3, DLX3, DLX4, DNASE2, DUSP1, DUSP10, DUSP16, DUSP2, EEF2K, EEIG2, ELF3, EMP2, EPB41L1, EPB41L4A, ETS2,
F11R, FA2H, FADS1, FAM78A, FBLN1, FERMT2, FGF21, FOSL2, FOXO4, FSTL3, FZD4, G6PD, GAS1, GCHFR, GLCCI1, GLP2R, GPT2, GRB10, GRINA, GRN, GSDME, GSN, H1-0, HEATR5A, HERPUD1,
HGSNAT, HPD, ID2, ID3, IDH1, IFI44L, ILRUN, INTS6, ITGA1, JDP2, JUNB, KANK4, KCNMB4, KCNQ1, KIF13A, KIF13B, KLF13, KLHL24, KRCC1, LAMB3, LGR4, LINC03040, LMBRD2, LMO4, LMTK2,
MAMLD1, MAN2B1, MAN2B2, MAOA, MAOB, MAP2K6, MAP7, MBNL2, MEGF8, MEGF9, MFAP5, MFSD12, MGLL, MLXIPL, MRC2, MSLN, MTARC1, MUC16, MYO1D, MYO1E, MYO5C, NAGA, NEBL, NEK9, NFIL3,
NPC2, NPR1, NPR3, NR4A1, NR4A3, NUPR1, OLFML1, OPN3, PABPC4L, PANK3, PATJ, PC, PCK2, PDE3A, PDE4D, PDZK1, PIK3C2B, PLEKHA2, PON2, PPARGC1A, PPFIBP2, PPM1H, PPP1R15B, PPP1R3C, PSAT1,
PSCA, PSPH, PTP4A1, PTPRU, PZP, RASSF9, RDX, RHOB, RHOBTB3, RIMKLB, RIMS4, RNF182, RPS24P17, RPS3, S100P, SAMD11, SCARA5, SCD, SCNN1A, SELENBP1, SEMA3B, SEMA6D, SESN2, SGPP1, SH3BP5,
SHANK3, SIK1, SIPA1L1, SKIL, SLC12A3, SLC1A4, SLC22A5, SLC25A35, SLC38A10, SLC39A10, SLC3A2, SLC6A9, SLC7A5, SLFN5, SMAD6, SNTB2, SORT1, SOS1, SOS2, SPINK13, STOM, STXBP1, SYT12, TBX3, TCIM,
TENT5A, TGFBR3, TIMP3, TLCD2, TLE2, TLE6, TM4SF1, TMPRSS3, TMT1A, TNFAIP2, TOB1, TP53INP2, TRIB3, TRIM29, TSC22D3, TSPAN8, UGT1A7, ULK1, UNC5B, UST, VGLL3, VTN, XBP1, ZBED1, ZXDB

Down-regulated or lower (250):
PHLDA1, THADA, RSPO3, HMGB1, GALNT10, CRISPLD2, MRPL15, ITGA6, DENND2B, LAMA4, DNAJC2, DUSP4, CCN1, SURF6, CCT3, CAV1, FST, CDC20, SLC25A22, EIF4G2, JUN, DBN1, MYBBP1A, DKC1, PLEK2,
SLC1A3, KCNJ12, NOC2L, ETV4, PRMT1, HSP90AA1, DOCK10, STIP1, RRP1, HS6ST2, PTGFR, ANPEP, RSL1D1, MRTO4, FSTL1, LIF, UTP20, TUBA1C, PBX1, ANTXR2, EIF4A1, PDCD5, EPGN, AXL, ITGA2,
DPH2, KIF20A, DNTTIP2, BIRC5, WDR43, ODC1, PRPF3, EIF5A, KAT2A, TNC, CTSL, TAP2, PTPRG, PES1, PODXL, POP1, TIPARP, OSMR, ETV5, PRPF4, CAPN2, MT2A, METTL1, TGFBI, GPAT3,
POLR3G, PPIF, NABP1, PNO1, SLIT2, HMGA1, LTV1, IMP4, HSPA1B, FMNL2, S100A16, RIN1, CAVIN1, SEMA7A, NOP58, CCN3, NOLC1, EFEMP1, ANXA1, SERPINE2, SAPCD2, ZNF185, CREB3L3, IL7R, CKS2,
CHORDC1, PUF60, KPNA2, MALL, SNAP25, CYP1A1, NAV1, HMGA2, TSR1, PDCD11, EBNA1BP2, ENG, FAM167A, LASP1, ENC1, IDS, DHX9, FARSB, RP11-673C5.1, TRMT61A, JPT1, PRPF6, ZNG1F, NTN4, CCT5,
P2RX5, FOSL1, GNL3, RBM8A, UGDH, IGFBP1, KRI1, TGFBR2, CD44, HDGF, FTSJ3, NOP16, MAP3K14, DCBLD2, PDLIM7, MYC, IPO4, GRWD1, TNFRSF21, F2R, RUVBL1, LAMB1, ANXA2, NPAS2, HSPD1,
CA12, CCT6A, ASPH, NPM1, GPATCH4, MARCKSL1, RNPS1, CDCP1, RPP40, WDR3, RUVBL2, PTGES3, CPA4, MARCHF4, FJX1, CLEC2B, NIFK, SMYD5, TFPI2, GNG11, PHB1, NEK6, MT1E, SACS, NHP2,
PUS7, GFPT2, WDR74, PMP22, RRP12, NAV3, THSD4, HSPA8, THBS1, CMSS1, ABCE1, BCCIP, TNFRSF12A, NUCLEOLIN, BCAN, FERMT1, DUSP6, SRXN1, F3, POLR1C, ANXA3, RRS1, MRPL3, CCT2, TUBB4B,
EREG, MAML2, MFSD2A, PRKCA, FGF2, SNRPF, RRP9, SNRPE, IMPDH2, FKBP4, NEK7, FAM3C, CLDN1, FAM3C2P, UTP14A, ADGRE2, COTL1, DDX18, WDR77, CCDC86, PAK1IP1, PRMT5, AEN, PLK1, RP11-512M8.5,
NT5E, TMSB4X, POLR1G, MRPL11, ABCF2, PALM2AKAP2, HAS3, ENTR1, SRSF1, NOP56, HSP90AB1, STAMBPL1, SLCO2A1, GEMIN5, DDX47, IFI16, FBXO9, FAM216A, TTC27, LYAR, TNXB, UBASH3B, HSPH1, PA2G4, SSBP1
